Gene list: Markers Of Pontine Reticular Formation In Pontine Tegmentum PMID22996553
Species: Mus musculus
Database: Enrichr library HDSigDB Mouse 2021
Study: PMID:22996553
Set type: gene signatures collected for Huntington's disease research
Resource: https://www.hdinhd.org/

Genes (14):
- Adra1d (adrenergic receptor, alpha 1d)
- F13a1 (coagulation factor XIII, A1 subunit)
- Fhl2 (four and a half LIM domains 2)
- Htr1a (5-hydroxytryptamine (serotonin) receptor 1A)
- Kcnv1 (potassium channel, subfamily V, member 1)
- Mme (membrane metallo endopeptidase)
- Neurod2 (neurogenic differentiation 2)
- Otp (orthopedia homeobox)
- Pkd2l1 (polycystic kidney disease 2-like 1)
- Rgs8 (regulator of G-protein signaling 8)
- Slc6a4 (solute carrier family 6 (neurotransmitter transporter, serotonin), member 4)
- Tafa1 (TAFA chemokine like family member 1)
- Tph2 (tryptophan hydroxylase 2)
- Xdh (xanthine dehydrogenase)
